# CRCGN012_HEPG2_24H:G03

Organism: Homo sapiens
Source: Harmonizome dataset Carcinogenome Chemical Perturbation Carcinogenicity Signatures
Set type: small molecule perturbation
Association: gene-small molecule perturbation associations by differential expression of gene following small molecule perturbation
Measurement: gene expression by L1000 assay

rotenone 10.1 um perturbation at 24 h in HEPG2 (Carcinogenome)

Increased expression (397):
TIMP2, NR1H2, TXNRD1, FOSL1, KIFBP, CLPX, BZW2, MVP, TRIB3, PNKP, SQOR, LCN2, HERC6, EGR1, CCNA1, STX1A, KLHL21, CDPF1, GFOD1, ZFP36, INPP1, CSK, MTHFD2, SQSTM1, NPC1,
POLD4, IER3, CYCS, MYC, ARHGEF2, VAT1, TOMM34, MICALL1, PHKA1, IL4R, ISOC1, CIAO3, NANOS3, TICAM1, PMAIP1, SLC35F2, EPN2, LRP10, SMAD3, SOX4, ALAS1, RALB, GRB10, DDIT4, CNPY3,
AARS1, IGFBP3, GTF2E2, RRS1, DNAJB2, MAMLD1, TP53BP2, TRIM13, EIF4EBP1, DNM1L, RFNG, TRIB1, PTK2, GFPT1, CAB39, IKBKE, ETS1, ZNF586, CHN1, CASC3, CSNK1E, SPSB1, GPATCH8, PRKCD, BAMBI,
ARID5B, BIRC2, TIPARP, KDM5A, CYTH2, PSMD2, PLK3, SHB, HTRA1, TPD52L2, GNL2, TERF2IP, NUP58, DIPK1A, DSG2, MAFF, GPC1, CTSL, ARID4B, RRP12, LOC128125814, ARAP2, P4HTM, PLA2G4A, ABHD4,
PRKCQ, DRAP1, HMGA1, MACF1, JUN, ARHGAP22, TNIP1, ITGA5, MBNL1, RHBDF1, PTPN12, KRT81, H2BC21, ZYX, YIPF3, MAPK12, GADD45A, DNMT3A, BCAS2, ZBTB10, OSGIN2, PTPN14, RUSC2, TES, PDGFA,
PRAF2, UPP1, BMPR2, ZMYM2, ICOS, SOX2, CAMTA2, ANO1, RGCC, PPARD, PPM1A, KRT86, SART1, NT5E, ATP6V1E1, PLS1, PDE8A, NUDT9, RTCA, C2CD2, LZTS3, PAFAH2, AHNAK2, IPO13, GOT2,
GARS1, CLIP4, RAB11FIP2, PIK3CA, DDRGK1, AXL, DHRS7, KLHL4, CTNNAL1, IFRD1, PXDC1, FGF5, MBTD1, CCL2, CDR2L, NOTCH1, SLC38A12, PLEKHA1, GRAMD2B, RGS10, CARMIL1, YARS1, SARS1, DOCK10, ZPR1,
NCK2, TESK1, IL11, NMU, ATF4, CCNH, DUSP3, CSGALNACT2, SOCS2, UBE2L6, GNAI1, CD2AP, ABCC1, TBC1D1, UBQLN2, SERPINB2, MEST, GNL1, RIPK4, TLN1, MYH9, GOLT1B, LARP6, MAP1S, TBC1D15,
ADAM9, CCDC92, ERCC1, ANXA1, IL2, SYNGR3, DUSP8, EIF2B2, CD28, ABL1, FJX1, MYO5A, DDX10, CAVIN1, TRIP12, MMADHC, MAP1B, GABRP, CAMSAP2, ZC3H15, VPS37B, SAA2, H2AC7, EDN1, ZFAND1,
PCDHB11, FHL2, HIPK2, DGKE, ANKRD11, TRAPPC14, MAPRE2, FOSB, SMIM40, LRRC8D, DSE, ST18, RB1CC1, DOCK3, CLCF1, HSPH1, ANXA11, C2CD2L, TLR3, TMEM184B, B3GNT3, FUT1, RABGGTA, LIF, ADGRG1,
SH3GLB1, ELF4, USP3, ABHD11, PPP2R5E, TMEM140, EVI2A, PTPRS, SMURF1, WDR46, AGO2, ELL2, KLHL24, ZFAND5, FRMD4B, RPF1, ANKRD12, CTNND1, GDI1, NARS1, CTSD, MYOF, PTPRF, GOLT1A, VPS11,
EAPP, SAP30BP, P2RY10, PPP1R15A, DLGAP4, NOP2, NOP53, ATF3, UBE2H, PLCL1, RASAL2, YPEL5, PHLDA2, SP100, CDC42EP1, ZNF286A, PFDN2, MYNN, CTPS1, H2BC17, DFFA, TGFB1I1, SLC35F6, HGS, CLEC5A,
VEGFC, CYP2A13, ZNF362, RELB, NFKB1, RNFT1-DT, GIPC1, DGKB, PLAUR, DBN1, MRPL15, BUD31, GHITM, ANGPTL4, AVEN, GTPBP2, ACTR3, SPATA2L, ZNF804A, MEF2D, TM4SF1, CHD1, ASNS, EMP1, ZNF304,
CUEDC1, TBX5, LIN37, DENND3, KDM6B, ERC2, SEMA3A, NADSYN1, P2RX2, TRABD, DYNC1I2, BYSL, FOXG1, ITGAV, DMTF1, SLC35A3, ZMYM5, CCSER2, PPFIBP1, SYNJ2, IMP4, KLHL36, LNX1, HSPG2, TBC1D8,
MAP7D1, TMEM156, MAP3K2, GNL3, CSRNP2, SSX1, CYTIP, CDK7, PROCR, IL7R, ACVR1, CASS4, SPAG7, VGLL4, CYP20A1, MARS1, DBF4B, CDK17, DOHH, OSBPL3, NRP1, RAB8B, TCIRG1, ALDH3B1, MBNL2,
EMC7, CD55, SCIN, SERPINB8, CORO2B, CACNB3, IMPG2, ETV3, BDH1, TRPM6, DOCK4, SPAG9, CCNT1, PPP1CB, ZNF394, SLC38A2, TRPV4, CLIP1, POGK, SUPT6H, PPARG, MICAL1

Decreased expression (334):
BLCAP, B4GAT1, TCTN1, HSD17B11, POLE2, CEBPA, LSM6, SUV39H1, FDFT1, MELK, THAP11, LBR, TMEM109, PLEKHJ1, MRPS2, CDK1, ALDOC, CCNB2, HMGCS1, SLC2A6, CD320, NT5DC2, CDK4, INTS3, PSRC1,
STMN1, PGM1, CCNA2, HMGCR, PARP1, PGAM4, TARBP1, TOP2A, BIRC5, GTF2A2, SOAT2, YTHDF1, ASF1B, POLR1A, ITGAE, MYBL2, HAT1, PROS1, FBXL12, PLK1, EPB41L2, PSMG1, TRAPPC3, TMEM97, CCNB1,
NUP85, AURKB, NLRP2B, AKR7A2, PSME2, USP6NL, GLOD4, MLEC, HMGA2, IARS2, UBE2C, TXLNA, PKIG, KDELR2, UBE3C, YKT6, CDC20, TFDP1, ABCB6, HACD3, RNASE7, RUVBL1, DERA, ERBB2, DHX29,
LDHD, NISCH, PXMP2, DEXI, SACM1L, ZDHHC6, PPIC, RPIA, ANKRD10, CHEK2, STAT1, NFIL3, SPDEF, MYCBP, ZW10, RMI1, ARF5, CBR1, DAG1, TBC1D10C, MRPL11, RFC5, NUP62, CENPA, TM9SF3,
C2CD5, DLGAP5, FZD7, PAGR1, TTC38, CDC25A, CRYZ, CDKN1B, TSEN2, TK1, DECR1, BNIP3, PCBD1, SNRNP40, OIP5, HMGN3, PIP4K2B, EGF, TMEM106C, PRR7, CDC6, MGST2, PIK3R4, CDKN3, IDI1,
MSH6, EIF4EBP2, MAP3K4, GSTM2, NUP107, NCAPG2, COG4, FIRRM, G3BP1, STUB1, HADH, GPC3, UNG, MSH2, ARFIP2, GINS2, FBXO5, DHCR24, AURKA, TATDN2, NPC2, HSD17B7, DDB2, CETN3, COG7,
TEDC2, CCNF, PSME1, MAT2A, MSMO1, DNAAF2, QTRT1, PAXIP1, TMEM50A, DHFR, RXYLT1, ARHGAP19, SCD, TRMT5, SLC25A20, IL11RA, KLHDC2, ALG6, KIF11, ZNF274, MIS18A, SCML2, PGRMC1, MAD2L1, NENF,
PAFAH1B3, POLA1, PIP5K1B, UXT, MVK, BCL7C, CALCA, MVD, KIFC1, UQCR10, MCM10, SMPDL3A, CADPS2, PRUNE1, ARRB1, NXT2, ASPM, KIF18B, TASOR, HSD17B10, SLC25A1, CDCA8, LMNB1, FAM174B, ARB2A,
SPPL2A, ZNF318, SETD1B, PCMT1, ANXA7, TIMM22, KIF15, FKBP14, POP5, SPTSSA, SCARB1, SCCPDH, ZBED1, AKAP7, SIRT3, FGFR4, RPA3, TARBP2, NFKBIA, TMCO1, PIMREG, SORD, HSPA14, ERH, TOR3A,
LZTFL1, SS18L2, ELP5, DNAJA3, MCMBP, SMCO4, RHBG, PARM1, FEN1, ERI2, TMPO, NUCB2, CPVL, PLCXD1, CSTF3, HIRA, SRSF9, CDCA3, CENPX, VKORC1, POLR2L, TMED10, PPP4C, PCCB, HMG20A,
KIF4A, PBK, GNA11, SEC61A1, RIDA, CRLF1, SNRNP25, ATRAID, GALK1, ICMT, DTYMK, APOC3, FUS, PEPD, CTSE, SRSF1, PEBP1, TSFM, BMP4, CTNNBIP1, LSM5, POLD3, CNNM3, ZNHIT3, SYBU,
GLRX5, ZNF200, FZD4, DUT, BAHCC1, PGC, CEP76, GINS1, SSNA1, ADI1, ZDHHC3, DFFB, IP6K1, CTDSP2, PYGL, ELAPOR1, PARN, EDC4, ITGB1BP1, ZWINT, PDZK1, SIVA1, MAP4K4, WEE1, MCCC2,
INTS9, TMEM134, PPIH, CENPS-CORT, BCKDHB, RXRA, TARDBP, GEMIN6, VPS45, TSPAN3, XK, CASP7, HMMR, PRDX4, BLMH, STX10, THAP12, HTD2, ANP32A, PALB2, POLE, LAGE3, A1CF, ACP2, SPC25,
CPA2, PHF10, FASTKD3, CXCL14, FAM111A, GID8, CCS, MAP7, TRAPPC4
